# Effects Chemokines Ccl2 Mda-Mb-231-Foxc1 GSE131383 1

Organism: Homo sapiens
Source: Enrichr library RNAseq Automatic GEO Signatures Human
Set type: genes differentially expressed between conditions of a GEO RNA-seq study

Up-regulated or higher (250):
ABL2, ACADVL, ACAT2, ACLY, ACTB, ACTG1, ACTN1, ADAMTS1, ADRM1, AFG3L1P, AHNAK, AHNAK2, AMIGO2, ANKRD1, ANXA2, ANXA5, AUP1, AURKB, BIRC2, BIRC3, BUB3, CASP4, CCDC14, CCDC80, CCN1,
CCN2, CCT5, CCT6A, CD44, CDK5RAP3, CLN6, CLTA, CLTC, COL27A1, CSGALNACT2, CXCL1, CXCL8, CYP51A1, DAZAP1, DDX39A, DDX39B, DHCR24, DHCR7, DKK1, DMPK, DST, EDN1, EEF1A1, EEF1D, EEF2,
EIF3A, EIF4G1, ETS1, EWSR1, F3, FAT1, FDFT1, FDPS, FKBP1A, FLCN, FLII, FLNC, FN1, FOSL1, FOXC1, FST, FXYD5, GADD45A, GCLM, GOLGA8B, GPATCH4, HERC2P2, HHIP, HJURP, HMGCR,
HMGCS1, HNRNPA1, HNRNPA2B1, HNRNPA3, HNRNPAB, HNRNPL, HNRNPM, HSP90AA1, HSP90AB1, HSPA1B, HSPA8, IDI1, IGFBP3, IGFBP7, IL6ST, INSIG1, ITGB1, JUN, KRT7, KRT81, LAMB3, LAMC2, LENG8, LOX, LUC7L3,
MAT2A, MET, MICA, MKI67, MMP1, MSMO1, MSN, MT-ATP6, MT-CO1, MT-CO2, MT-CO3, MT-CYB, MT-ND1, MT-ND2, MT-ND4, MT-ND4L, MT-ND5, MT-ND6, MT2A, MTATP6P1, MTCO1P12, MTND2P28, MTND4P12, MTRNR2L1, MTRNR2L12,
MTRNR2L4, MTRNR2L6, MTRNR2L8, MVD, MVK, MYBBP1A, MYL12B, NABP1, NAGK, NAP1L1, NAV3, NEU1, NKTR, NME1, NOG, NONO, NOP56, NPM1, NQO1, NUCLEOLIN, PA2G4, PALM2AKAP2, PCSK9, PDCD5, PEA15,
PFN1, PIEZO1, PITRM1, PLAUR, PLXNA2, PNP, PODXL, PPIA, PPP1R13L, PPP1R15A, PRDX1, PRKCSH, PSMD2, PTBP1, PTDSS1, PTMA, PXN, QSOX1, RACK1, RBM25, RFTN1, RGMB, RP11-488L18.4, RP11-745O10.4, RPL11,
RPL14, RPL19, RPL23, RPL26, RPL35, RPL37, RPL4, RPL5, RPL6, RPS13, RPS19, RPS24, RPS27A, RPS8, RPS9, RRM2, RTN4, RUSC2, SCD, SEC61A1, SERPINB2, SERPINB8, SERPINE1, SF3B4, SFN,
SLC17A9, SLC1A5, SLC29A1, SLC38A12, SLC3A2, SLC52A2, SLC7A11, SLC7A2, SLTM, SMTN, SOAT1, SPANXB1, SPHK1, SQLE, SQSTM1, SRRM2, SRSF10, SRSF2, SSR3, TAGLN2, TALDO1, TFRC, THBS1, TINAGL1, TKT,
TLR4, TMEM132A, TMEM154, TNFAIP3, TNFRSF12A, TOMM34, TRAM2, TRIM16, TRIM16L, TRIM28, TRIML2, TRIR, TRMT1, TUBA1C, TUBB4B, TUBB6, TXN, TXNIP, TXNRD1, U2AF2, UBB, VCP, VIM, WASH5P, ZNF114

Down-regulated or lower (250):
SEMA6B, NIBAN2, IGFBP4, C3, CDCP1, CITED2, DMBT1, LRBA, DDIT4, TP53, JADE2, ZNF618, ERGIC1, EPN2, PACSIN2, DOP1B, NACC1, PGM1, SLC20A1, CNOT1, NOTCH2, PINK1, DDR1, TRIM8, IL1B,
L1CAM, DCAF7, AP2B1, OTUB2, CIITA, WWTR1, TGM2, PLIN3, RALGPS2, TLE3, SERPINB1, SHROOM2, PTGES, MTCL2, PTPRJ, RASD1, RNF10, CSF3, FAM168A, ASAP3, WASF2, ANKRD33B, CSF1, LLGL1, ATP2B4,
CSDE1, ZNF580, EHD2, SLCO4A1, IRF2BPL, ARHGAP26, DYNC1H1, UBALD2, CDC42BPA, IRS1, PLEKHA2, CTXN1, AHR, KLHDC3, RAB31, BCAR3, CREB3L2, ZMIZ1, TWSG1, IL11, MAPKAPK2, LOXL2, KIFC3, TSC22D1, SH3PXD2B,
MTMR4, ZPR1, LDHA, BBX, SORT1, GNA12, BCAT1, BMP4, PRRC2B, RUNX2, ADAR, KRT80, HDLBP, MED14, HSPA5, BCR, PRAG1, TANC2, CTDSP2, PLXNA1, DNAH2, LMNA, RPS2, FLOT2, CSPG4,
JUND, ABLIM1, OGFRL1, HDGF, DUSP4, DUSP5, SASH1, PLXND1, LASP1, LRP5, HIF1A, CDC25B, YWHAZ, PYGB, FOXN3, NHSL3, NUCKS1, TIMP3, ITGB4, CTDSPL, PPP2R5C, TNFRSF21, MYH10, MKNK2, EPAS1,
PPP1CB, MAP4, KCNN4, RBFOX2, FKBP8, GAPDH, AK4, PDE7B, TEAD1, EPN1, BAZ2A, ARHGAP35, PRKCA, CHD3, ANKRD28, TBL1X, FOSL2, SH2B3, AHCYL1, TRIB2, F2RL1, BTBD2, CBX5, KPNA6, TUBA1A,
HMGA1, HIPK2, VAT1, RHOF, NXN, TRERF1, LAMA5, STK40, NPAS2, HPCAL1, GNG12, SVIL, RARG, CEBPD, CBL, RPLP0, MBP, VEGFA, HMGB3, PDE4D, DAP, AKR1B1, HSPG2, JUP, PDE8A,
CAPRIN1, TGFBR1, FTL, GPR153, COTL1, CAPN2, TNC, DPYSL2, TTYH3, GPRC5A, KCTD12, ITPK1, GPSM3, SEMA3B, PJA2, ADD1, SSH1, ARL4C, YES1, KIF3C, CHST15, CLIC4, BCL3, ETV5, NOTCH3,
RPLP1, SEPTIN9, TNS3, RCSD1, DUSP1, SREBF1, VIPR1, BLTP2, PKM, H1-0, FAM20C, LMNB2, TNNT1, MYO18A, AP2A2, LIFR, DCAF6, H1-10, PTPN1, CD99L2, PEG10, USP22, OASL, SBF1, PTPRS,
AFAP1, MARCKSL1, PTPN14, ZCCHC24, PPARG, PHC2, ADGRF5, ADAM8, ZNF395, CAMKK2, PHLDA1, PTPRF, CLIP2, SEMA3F, RPSA, RAD23A, ABCA2, ETV1, GNB1, STK10, CALM3, IGFBP1, HSPB1, NDRG1, HTRA1

Study: GSE131383
